Organism: Homo sapiens
Source: CM4AI KOLF21J CRISPRi Gene Perturbation Atlas, Harmonizome

Up-regulated genes (252):
ABCB1, ABCC6, ACOT12, ACSL6, ADAM12, ADAM20, ADAT3, ADCY4, AFP, AKR7L, ALLC, ANKAR, ANKRD61, ANKRD65, ARHGDIB, ATP1A4, ATXN7L3B, BCL2L10, BMP1, BMX, BTK, C17orf113, C17orf78, C2, C8orf48,
CA2, CACNA1S, CALB2, CARD6, CASR, CATSPER4, CCDC144A, CCDC163, CCDC196, CCL5, CCR6, CDK20, CENPN, CHI3L1, CHL1, CHST5, CLDN23, COL15A1, COL9A2, CRACDL, CRB1, CRB2, CREG2, CRYGN, CSMD3,
CSNK2A3, CTIF, CYP2A6, CYP3A5, DENND2D, DLGAP4, DOK7, DPF2, DRD3, DUSP9, EBF2, EDRF1, EIF3CL, ELAPOR1, EPOP, ERICH6B, ERVV-1, ETNPPL, FADS6, FAM209B, FAM81B, FGF4, FGF9, FOLR1, FOXP2,
FSD2, GAL3ST4, GAPDHS, GNAL, GOLGA6C, GPAT3, GPR78, GSG1, GSTT4, GTF2H2C, GUCY1A1, GUCY2D, H2BC13, H2BK1, HAPSTR2, HCK, HEPACAM, HES2, HIGD2B, HLA-G, HNF4A, HNRNPA1, HRH1, HSD17B8, HSPA1L,
HSPA6, HTR1E, HYAL3, IL1B, IL1R1, IL31RA, INHBE, INSL3, INSL6, ITPR2, JAML, KCNE2, KCNRG, KCTD4, KIAA2012, KLC2, KLHL10, KLHL35, KLK14, LAIR1, LEP, LHCGR, LOXL4, LRATD1, LY6K,
MAB21L3, MAGEB1, MCHR2, MEIG1, MIXL1, MON1B, MROH5, MSL2, MUCL3, MYBPHL, MYL11, MYOM3, NANOS1, NBPF8, NDRG1, NMT2, NOD2, NPIPA2, NPIPB7, NUTM2G, OMG, OR10A6, OR51I2, OR5A2, OVGP1,
P2RY2, PARP10, PAX9, PCDH19, PCDHA1, PCDHA11, PCDHGA11, PCSK1, PCSK6, PDSS2, PDZD9, PEAR1, PEX12, PLA2G2A, PLGLB2, PPP1R16A, PRDM6, PROKR2, PRR22, PRSS33, PSMA8, PSORS1C2, PTGR2, PTH, PTH1R,
PTPN20, PTPRQ, PVR, RAD50, RAD9B, RASGEF1B, RBM20, RFFL, RGPD5, RIMBP2, RNASE4, RND1, RNF112, RORC, RPF1, RSPO3, SAMD11, SCART1, SCNN1G, SEMG1, SFI1, SLC19A3, SLC24A2, SLC2A9, SLC5A5,
SLC6A13, SMIM7, SMNDC1, SNX31, SPACA7, SPATA31H1, SPEG, SPON2, SQSTM1, SSTR5, STAG3, STYXL2, SULT1A1, SYPL2, TBC1D26, TBC1D28, TCAP, TCF12, TEX19, TFPI, THSD8, TLR10, TLR3, TMC3, TMEM236,
TMEM79, TMIGD1, TMPRSS11F, TNN, TPH1, TREX2, TRPC6, TRPV6, TSKS, TSTD1, TTLL8, TUBA4B, TUBA8, UBE2D1, UGT2B7, URI1, USH1G, VIT, VSIG10L2, ZBED6, ZMYND15, ZNF230, ZNF282, ZNF446, ZNF534,
ZNF800, ZNF804B

Silenced gene: POLR1F
